CPC014 SKB 24H-r3904-10.0
Homo sapiens, Enrichr library LINCS L1000 Chem Pert

Set type: genes differentially expressed after treatment with a drug or compound
Resource: https://clue.io/

Up-regulated or higher (37):
ABCE1 ADCYAP1 AKAP13 ARL6IP4 ATP2A3 ATXN2L BBIP1 CASKIN2 CBLL1 CDK16 CFH CYP1A2 CYP2R1 CYTH1 DPM2 GNAI2 ISL1 KCNJ12 KRTAP2-4 LILRB3 NRIP3 NVL OCEL1 PDIA5 PGM1
PIP PIP4K2A PKLR PKP3 PRSS23 PTGES PTPRF ST8SIA2 TACC2 TOP2A TRIM13 ZNF10

Down-regulated or lower (56):
- COX7C (cytochrome c oxidase subunit 7C)
- DKC1 (dyskerin pseudouridine synthase 1)
- CTNNA2 (catenin alpha 2)
- CA12 (carbonic anhydrase 12)
- ARHGAP28 (Rho GTPase activating protein 28)
- POP4 (POP4 ribonuclease P/MRP subunit)
- STIMATE (STIM activating enhancer)
- APEH (acylaminoacyl-peptide hydrolase)
- CDKN2D (cyclin dependent kinase inhibitor 2D)
- LDB3 (LIM domain binding 3)
- BTD (biotinidase)
- ELAVL4 (ELAV like RNA binding protein 4)
- CCDC81 (coiled-coil domain containing 81)
- CBFA2T2 (CBFA2/RUNX1 partner transcriptional co-repressor 2)
- GAPDH (glyceraldehyde-3-phosphate dehydrogenase)
- DCUN1D4 (defective in cullin neddylation 1 domain containing 4)
- BATF (basic leucine zipper ATF-like transcription factor)
- YWHAE (tyrosine 3-monooxygenase/tryptophan 5-monooxygenase activation protein epsilon)
- AKT1 (AKT serine/threonine kinase 1)
- CREBL2 (cAMP responsive element binding protein like 2)
- CEP135 (centrosomal protein 135)
- SLC5A6 (solute carrier family 5 member 6)
- CPA2 (carboxypeptidase A2)
- AKR1B1 (aldo-keto reductase family 1 member B)
- EP400 (E1A binding protein p400)
- EDEM3 (ER degradation enhancing alpha-mannosidase like protein 3)
- FGF5 (fibroblast growth factor 5)
- ATP6V0A1 (ATPase H+ transporting V0 subunit a1)
- GRN (granulin precursor)
- ATP6V1F (ATPase H+ transporting V1 subunit F)
- BTBD3 (BTB domain containing 3)
- CEND1 (cell cycle exit and neuronal differentiation 1)
- ESRRA (estrogen related receptor alpha)
- THAP11 (THAP domain containing 11)
- ARHGAP25 (Rho GTPase activating protein 25)
- RETREG2 (reticulophagy regulator family member 2)
- APOOL (apolipoprotein O like)
- NUP188 (nucleoporin 188)
- AMZ2 (archaelysin family metallopeptidase 2)
- ERAL1 (Era like 12S mitochondrial rRNA chaperone 1)
- PDE6G (phosphodiesterase 6G)
- ANKRA2 (ankyrin repeat family A member 2)
- FGA (fibrinogen alpha chain)
- EPHA3 (EPH receptor A3)
- EML3 (EMAP like 3)
- RNMT (RNA guanine-7 methyltransferase)
- GINS2 (GINS complex subunit 2)
- AP1M2 (adaptor related protein complex 1 subunit mu 2)
- NAXD (NAD(P)HX dehydratase)
- SLC25A4 (solute carrier family 25 member 4)
- DSG2 (desmoglein 2)
- AP3D1 (adaptor related protein complex 3 subunit delta 1)
- ARL2BP (ARF like GTPase 2 binding protein)
- BAD (BCL2 associated agonist of cell death)
- AGL (amylo-alpha-1,6-glucosidase and 4-alpha-glucanotransferase)
- C6orf62 (chromosome 6 open reading frame 62)
